Organism: Homo sapiens
Source: DSigDB
Evidence: expression signature from Connectivity Map microarrays

Down in HL60 cells (1):
EIF5A

Up in MCF7 cells (1):
PGK1

Compound: flecainide
